# GMNN

Organism: Homo sapiens
Source: CM4AI KOLF21J CRISPRi Gene Perturbation Atlas, Harmonizome

Up-regulated genes (254):
ACACB, ACE, ACOT6, ACSF2, ACTL6B, ALKBH6, ANKRD45, AP5Z1, APCDD1, APOBEC3G, ARHGEF17, ARHGEF6, ARID5B, ARL6IP5, ARSI, ATP13A4, B3GNT6, BAAT, BCL2L12, BFSP2, BRCA1, C11orf87, C17orf114, C1orf216, C1QL4,
C1QTNF7, C2orf92, CABP5, CALHM1, CAMK2N1, CASKIN1, CASKIN2, CATSPERD, CATSPERG, CBX4, CCDC194, CD82, CDC37, CDH15, CDKN1C, CEBPA, CFAP70, CILP2, CNRIP1, COL5A1, COPZ2, CPB2, CPNE9, CRB1, CSPG5,
CTNNAL1, CTSO, CYP26A1, DCLRE1A, DERA, DES, DGKK, DLX3, DNAH17, DOC2B, DTX3, EFHC1, EFNB1, EIF5A2, EML6, ERICH1, EVI2B, EXOC8, FAM110D, FAM209B, FAM20A, FAM81A, FHOD3, FLVCR2, FNDC4,
FRZB, GBA1, GCKR, GIPR, GK3, GLIPR1, GLRA2, GPR137, GRIK3, GSAP, GSG1L, H2BC17, HASPIN, HCRT, HDGFL2, HEMK1, HERC3, HEY1, HPCAL4, HSD3B7, HSF2BP, ID4, IDS, IFI35, IGSF23,
IL17RE, INTS5, IPO13, IRF4, IRF9, KCNE5, KCNJ6, KCNN1, KHNYN, KLHL14, KLHL26, LACC1, LAG3, LARGE2, LCMT2, LCP2, LGR6, LMTK1, LRATD1, LRRC19, LRRC3B, LURAP1, MANSC1, MAPK8IP2, MATN1,
MDH1B, MED8, MEOX2, MEP1B, MICAL2, MOB3A, MOGAT1, MPC2, MTURN, MYBPHL, MYL11, MYLK3, MYZAP, NABP1, NFIL3, NHLH2, NIPSNAP3A, NLRP12, NOL4, NPIPA2, NPTX1, NSA2, NT5C, NTSR1, OMG,
OR10A2, OR1F1, OR2A7, OTOF, P2RY11, PAG1, PAQR7, PATJ, PCDHGB3, PCGF3, PCP4, PCSK4, PDCD6, PDCL2, PDE1A, PEX1, PHEX, PIGB, PIK3CD, PKD1L3, PLEKHH2, PLIN4, PLN, PMP22, PNLIPRP2,
PPP1R37, PRAP1, PRH1-TAS2R14, PRSS12, PSTPIP2, PTCHD4, PTRH1, RAB7A, RABEPK, RBPJL, RIBC1, RIMKLA, RIPOR3, RNF128, RNF208, RNFT1, SANBR, SCAF1, SCUBE2, SEC14L2, SEZ6, SHLD3, SLC25A35, SLC25A42, SLC52A3,
SLC66A1, SLC75A1, SLC8A2, SLC9A6, SLCO2A1, SMN1, SMNDC1, SP140, SPATA1, SPDYE17, SPN, STPG4, STXBP6, STYXL2, SYT3, SYTL3, TAX1BP3, TDP1, TDRD5, TEP1, TESK1, TET3, TINCR, TMEM236, TMEM242,
TMEM61, TNFSF12, TNFSF9, TNNC1, TREML1, TRIM7, TRPC7, TULP2, UBE2W, UCN, UNC5A, USP18, VARS2, VCF1, VGF, WDR49, YJEFN3, ZFAND2B, ZMAT5, ZNF34, ZNF347, ZNF404, ZNF446, ZNF45, ZNF570,
ZNF572, ZNF593OS, ZNF669, ZNF707
